Gene list: GSE209698 0 V 1 CALCITRIOL HUMAN
Species: Homo sapiens
Database: Enrichr library RummaGEO DrugPerturbations 2025
Study: GSE209698
Set type: genes differentially expressed after treatment with a drug or compound
Resource: https://rummageo.com/

Up-regulated or higher (664):
A4GALT, ABL2, ABTB2, ABTB3, ACOT9, ACSL1, ACSL4, ACSL5, ACVRL1, ADA, ADAR, ADGRE1, ADGRG2, ADORA2A, AFF2, AIDA, AIFM2, AIM2, AK8, AKR1B1, AKT3, ALAS1, ALOX15B, AMPD3, ANKFY1,
ANKRD1, ANKRD33B, ANKRD44, ANPEP, ANXA1, AP5B1, APOBEC3A_B, APOL1, APOL3, APOL6, APOO, ARFGAP3, ARHGEF10L, ARHGEF11, ARID5A, ARID5B, ARL5B, ARL6IP5, ARTN, ASAP2, ASPHD2, ATP2C1, ATXN7, AZIN2, B4GALT1,
B4GALT5, BATF2, BAZ2A, BCL3, BID, BIRC3, BLZF1, BMAL2, BMPR2, BST2, C1GALT1, C1QTNF1, C21orf91, C22orf42, C2CD4B, C3, C3orf52, C5orf15, C6orf62, CA12, CADPS, CASP10, CASP5, CASP7, CBLN3,
CBX6, CCDC117, CCL1, CCL15, CCL18, CCL2, CCL20, CCL23, CCL24, CCL3, CCL3L1, CCL4, CCL4L2, CCL5, CCL7, CCL8, CCM2, CCM2L, CCR1, CCR7, CD209, CD274, CD2AP, CD300E, CD38,
CD40, CD44, CD48, CD69, CD70, CD80, CD82, CD83, CDK14, CFAP161, CFB, CFLAR, CFP, CGAS, CGN, CH25H, CHMP5, CHST2, CHST3, CIMAP1B, CKAP4, CKB, CLCF1, CLEC4D, CLEC4E,
CLEC6A, CLIC4, CMIP, CMPK2, CMTM6, CMTR1, COBL, COCH, COMP, COXFA4L3, CP, CRACD, CREBRF, CRISPLD1, CRISPLD2, CRLF3, CSF2RB, CSF3, CSRNP1, CUL1, CXCL1, CXCL16, CXCL2, CXCL3, CXCL5,
CXCL6, CXCL8, CYLD, CYP27B1, DAPP1, DCP1A, DDX60, DDX60L, DENND1A, DENND5A, DHX58, DNAJA1, DNER, DOCK4, DPYSL2, DRAM1, DSE, DTX3L, DUSP5, DYNLT1, DYNLT4, EBI3, EDEM1, EDN1, EHD1,
EHF, EIF2AK2, ELOVL7, ENPP2, ENPP3, EPB41L3, EPOP, EPSTI1, ERN1, ERP44, ETS2, ETV6, ETV7, FAM124A, FAM186B, FAM20A, FBXO6, FCGR2A, FKBP5, FLVCR2, FMNL1, FMNL3, FMR1, FNDC3B, FOXC1,
FPR1, FPR2, FSD1L, FSTL1, FUT4, FYTTD1, G0S2, GAB2, GABRA1, GADD45B, GBP1, GBP4, GBP5, GCH1, GCNT2, GCNT4, GFPT2, GIMAP2, GK, GLIS3, GLUL, GMPR, GNA13, GNA15, GNB4,
GPD2, GPR132, GPR141, GRAMD1A, GRAMD1B, GREM2, GRINA, GTF2B, GTPBP1, GTPBP2, GUCY1B1, GYPC, H2BC21, HBEGF, HCAR2, HCK, HCRTR1, HDX, HELB, HELZ2, HERC5, HERC6, HERPUD2, HESX1, HIF1A,
HIVEP2, HLA-E, HS3ST3B1, HSD11B1, HSH2D, HSPA1A, HSPA1B, ICAM1, IDO1, IER3, IFI16, IFI35, IFI44, IFI44L, IFI6, IFIH1, IFIT1, IFIT2, IFIT3, IFIT5, IFITM1, IFITM3, IFNB1, IFNG, IFNGR2,
IGFBP4, IL10RA, IL12B, IL13RA1, IL15, IL15RA, IL18, IL1B, IL27, IL2RA, IL4I1, IL6, IL7, IL7R, INHBA, INSIG2, IRAK2, IRAK3, IRF1, IRF2, IRF4, IRF7, IRF9, ISG15, ISG20,
ITGA1, ITGAV, ITGB8, ITPRIP, ITPRIPL2, JADE2, JAG1, JAK2, JAK3, KCNE5, KDM6B, KIAA0040, KIAA1671, KIAA1958, KPNB1, KYNU, LAD1, LAIR1, LAMB1, LAMB3, LAMP3, LAP3, LCP2, LGALS8, LHFPL6,
LILRB1, LILRB2, LIMK2, LMO4, LMTK2, LOC102724023, LONRF1, LRRC32, LRRK2, LY75-CD302, LYN, LYSMD2, MAFF, MAP1LC3A, MAP2K3, MAP3K8, MARCHF1, MARCKS, MARCKSL1, MASTL, MAX, MBNL1, MCL1, MCOLN2, MEFV,
MIER1, MINK1, MLLT6, MMP10, MMP14, MMP3, MMP7, MN1, MOB1A, MOB1B, MPZL1, MS4A7, MTHFD2, MUCL1, MVB12B, MX1, MX2, MXD1, MYD88, MYO1B, MYO1G, MYT1, N4BP1, N4BP2L1, NAMPT,
NAV2, NCF1, NCF2, NCOA4, NCOA7, NDP, NDST1, NECTIN2, NEXN, NFE2L2, NFKB1, NFKB2, NFKBIA, NFKBIZ, NHLRC3, NINJ1, NKAIN1, NKX3-1, NLRC5, NOD2, NPPC, NRP2, NT5C2, NT5C3A, NTN1,
NTNG2, NUB1, NXF1, OAS1, OAS2, OAS3, OASL, OAZ2, OGFRL1, OLIG2, OR10J1, ORAI2, OSR2, OTUD7B, PANX1, PARP10, PARP11, PARP12, PARP14, PARP4, PARP9, PATL1, PCDHA4, PCGF5, PDE4A,
PDE4B, PDE4DIP, PDGFRL, PFKFB3, PHACTR2, PHACTR4, PHF11, PI3, PI4K2B, PICALM, PIK3R5, PILRA, PIM2, PIM3, PITPNB, PLAGL2, PLAUR, PLCB4, PLD2, PLEKHG3, PLEKHM3, PLK3, PLOD2, PLSCR1, PML,
PMP22, PNKD, PNPLA1, PNPT1, PNRC1, POPDC3, PPBP, PPM1K, PPP2R5B, PPTC7, PRDM1, PRLR, PROCR, PSMA3, PSMA6, PSMB9, PSME2, PSTPIP2, PTGER4, PTGES, PTGIR, PTGS2, PTPN1, PTPRF, PTPRJ,
RAB12, RAB24, RAB33A, RAB8B, RAP1B, RAP2C, RAPGEF2, RASGRP1, RBM47, RBMXL1, RCN1, RDX, RELB, RFTN1, RHBDF2, RHCG, RHOQ, RHOU, RICTOR, RIGI, RIPK2, RIPOR3, RND3, RNF144B, RNF19B,
RNF213, RRAS2, RSAD2, RSPO3, RTP4, RUBCN, S100A12, SAMD9, SAMD9L, SAMSN1, SAV1, SAXO6, SBNO2, SCARF1, SCN1B, SCO2, SEC14L2, SEC14L3, SEMA3C, SEMA4A, SEMA4C, SEMA4D, SEPSECS, SERPINA9, SERPINB9,
SFT2D2, SGIP1, SGMS1, SGPP2, SH3PXD2B, SHFL, SIGLEC1, SIGLEC10, SIPA1L1, SKIL, SLAMF1, SLAMF7, SLC18B1, SLC1A2, SLC1A3, SLC25A37, SLC26A9, SLC2A6, SLC30A4, SLC30A7, SLC31A2, SLC38A1, SLC39A8, SLC41A2, SLC43A2,
SLC7A11, SLCO5A1, SLFN12, SLFN5, SMARCA5, SMPDL3A, SMTNL1, SOCS3, SOD2, SP100, SP140, SP140L, SPACA6, SPATC1, SPPL2A, SRC, SRGAP2B, SRGAP2C, SRGN, SSPN, SSTR2, ST3GAL1, ST3GAL4, ST8SIA4, STAT1,
STAT2, STAT3, STAT4, STIMATE, STK17A, STK26, STOM, STX11, SUSD6, TAFA4, TAGAP, TAPBP, TBC1D9, TBK1, TCF7L2, TDRD7, TFEC, TFPI2, TFRC, TGFA, THEMIS2, TIMP1, TLE4, TLR2, TMEM123,
TMEM132A, TMEM139, TMEM140, TMEM150B, TMEM229B, TMEM50A, TMEM62, TMX1, TNF, TNFAIP3, TNFAIP6, TNFAIP8, TNFRSF18, TNFRSF4, TNFRSF9, TNFSF10, TNFSF13B, TNFSF15, TNFSF9, TNIK, TNIP1, TNIP3, TOR1B, TRAF1, TRAF3IP2,
TRAFD1, TRANK1, TRIM14, TRIM22, TRIM25, TRIM31, TRIM5, TRIM56, TRIM6-TRIM34, TRIM69, TRIP10, TSC22D2, TXN2, UBE2D1, UBE2L6, UBE2Z, UBP1, UNC5C, USF1, USP18, UXS1, VCPIP1, VMO1, VRK2, VSIG10L,
WNT5A, WSB1, WTAP, XAF1, XRN1, ZBP1, ZC3H12A, ZC3H12C, ZC3HAV1, ZDHHC9, ZMYND15, ZNF462, ZNFX1, ZNRF2

Down-regulated or lower (360):
ABAT, ABCB9, ABCD2, ACTG1, ADAMTS10, ADAMTS6, ADGRL1, ADHFE1, ADORA3, ADRA2B, ALDH3B1, ALDH5A1, AMDHD2, AMIGO1, ANGPT4, ANKH, ANKRD63, ANKS6, ANXA9, APOC1, APPL2, ARHGAP9, ARHGEF17, ASB2, ASPNAT,
ASRGL1, ASTL, ATP6V1G2, ATP8B1, ATP9A, B3GLCT, B3GNT9, B4GALT2, BAIAP2, BICDL1, BLVRB, C11orf21, C19orf38, C1orf115, C1orf162, C8orf44-SGK3, CADPS, CALHM1, CALHM2, CALM2, CALM3, CAMK1, CAMK2B, CAMK2G, CAMKK1,
CAPN11, CARD14, CARNS1, CCDC28B, CCDC9B, CCN3, CD22, CD52, CD9, CDCA7L, CDH23, CEBPA, CEP131, CFH, CHAMP1, CHRD, CHRM4, CHST13, CIROZ, CLEC3B, CLIP3, CLMP, CLSTN1, CMBL, CORO1A,
CRABP2, CRHR2, CTDSPL, CTSF, CUX2, CXCR2, CYGB, CYTH4, DDAH2, DEF8, DENND2B, DEPTOR, DGKZ, DHRS11, DISP2, DLX3, DNAAF4, DNAJC9, DNMT3A, DOK2, DOP1B, DPEP2, DUS2, EDDM13, EEPD1,
EFR3B, EHD3, ELMO1, EPHB6, EPN2, ERMP1, FAAP100, FABP5, FAM131B, FAM20C, FAM81A, FBF1, FBXL22, FBXO16, FCHO1, FCMR, FES, FFAR4, FGD5, FGFR1, FGFRL1, FN3K, FN3KRP, GALK1, GALNT12,
GATD1, GDF15, GGTA1, GKN1, GNG7, GOLGA7B, GPAT2, GPD1, GPER1, GPLD1, GPNMB, GPR34, GSG1, GUSB, HAMP, HBA2, HEYL, HPCAL1, HPGD, HPGDS, HS1BP3, HS6ST1, HSD17B4, ID1, IL17D,
IL33R, INKA1, INKA2, IPCEF1, ISM1, ISYNA1, ITGA3, ITGB4, ITPK1, ITPKB, KCNAB2, KCNC4, KCNH3, KCNIP1, KCNQ5, KCTD15, KHK, KIAA0930, KREMEN2, KRT79, LGALS3, LGALS9C, LIMD2, LRFN4, LRP3,
LYPD1, LYRM9, M1AP, MAF, MANEAL, MAP3K14, MATK, MAZ, MBOAT1, MEGF6, METAP2, MIEF2, MPG, MRGPRF, MS4A6A, MTARC1, MTMR1, MTURN, MXD4, NDUFAF6, NES, NHSL2, NLRX1, NMRK2, NPL,
NRGN, NT5DC2, NUMBL, OBSL1, OGG1, OPRL1, OR10A6, OSBPL7, P2RY13, P2RY8, P3H3, PAQR4, PCDHGA5, PDK2, PDK4, PGP, PHOSPHO1, PIERCE1, PIGZ, PIK3C2B, PIK3R2, PLB1, PLCG1, PLCXD1, PLEKHG4,
PLXNA2, PNPLA3, PNPLA7, PODXL, POTEF, POU3F1, PPAN-P2RY11, PPARG, PPM1E, PPP1R9B, PRAM1, PRDX5, PRG2, PRKACB, PRR5L, PSTPIP1, PTGFRN, QPRT, RAB40B, RAPGEF3, RASL11B, RCBTB2, REEP6, RET, RGS18,
RGS20, RHBDF1, RHOBTB2, RIMBP3B, RNF125, ROBO4, RPS6KA1, RPS6KA2, RTL10, RTN4R, SAMD1, SAMM50, SEMA3G, SEPTIN5, SERPINB6, SFXN5, SH3PXD2A, SHANK1, SHB, SHMT1, SLC12A9, SLC25A35, SLC26A11, SLC27A1, SLC29A2,
SLC30A3, SLC35F3, SLC37A2, SLC38A3, SLC40A1, SLC45A3, SLC46A1, SLC6A7, SMPDL3B, SNAI3, SNED1, SNRNP25, SNX5, SOX12, SPAG8, SPATA12, SPDYE3, SPOCD1, SPTBN2, SRGAP2, SSBP4, ST6GALNAC6, STK39, SYNGR1, SYPL2,
SYTL1, TAFA3, TBC1D10C, TBC1D4, TDRD9, TEX264, TGFBR2, THADA, THAP8, THRA, TIMP2, TIPE1, TLN2, TM4SF19, TMC6, TMC8, TMEM117, TMEM120B, TMEM121B, TMEM151A, TMEM37, TMEM38A, TMEM91, TMPRSS5, TNFRSF11A,
TNFSF8, TOMM40, TONSL, TP53I11, TPCN1, TPM2, TREM2, TSPAN17, TSPAN32, TTLL11, TUBB2A, TXNRD3, UBTD1, UBXN11, UCP2, UMODL1, USF2, USP2, USP51, VASH1, VAT1L, VIPR1, VMAC, VSIG2, VSTM2L,
VXN, WDR62, WDR91, WNT5B, ZBED3, ZDHHC8, ZFYVE21, ZNF256, ZNF362, ZNF589
